Experiment: MYC OE MOUSE GSE55272 CREEDSID GENE 1824 UP
Species: Mus musculus (genes given as human orthologs)
Database: ChEA3 benchmark signatures
Content: genes that go up after a single transcription factor is knocked out, knocked down or overexpressed (GEO study)

Genes (128):
SAA4 BHMT2 BHMT MYL3 BDH1 HPD KNG1 ENAH FBP1 SAP30 DUSP18 H19 FGF6 ANKRD2 CRP ALDOB ALDH1A2 CYFIP2 MIR675 CSRP3 HSPB7 ITIH2 CPS1 UNC5CL ALB
SERPINA10 FGG ABCC2 OTUD1 ITIH4 PADI2 KLHL30 TNFRSF12A MYL2 APOH MYOM3 LDHB PVT1 SLC30A2 TTR MAP3K7CL PRSS55 TDO2 NECAB1 XIRP1 SOSTDC1 ODC1 TAT LYNX1 TNNI1
SERPINC1 LMCD1 ADPRHL1 LRRN1 FGB TNNC1 TTC9 CHST7 MUSK ERV3-1 SLC15A5 SBK2 MAT1A DOK5 ACOT1 APOA2 MYOZ2 KCNK18 ESRRG C4BPA ABCB11 AHSG SLC10A1 CPB2 CIMAP1D
PZP CTXN3 HGD PRND AMBP CHAD PAH PCP4L1 ANGPTL7 LMOD2 RRAD NTMT2 SERPINA6 HCN1 CFI FHL1 APOA1 PDK4 RCAN2 SPP1 FABP1 HPX ATP1B1 TRIM63 TECRL
HTRA4 GC NR5A2 CPN1 CCN2 PDE7A TPPP3 PLG PLA2G5 APOB HAMP LGI1 C8B PLPPR1 LRRC52 APOC3 AGBL1 ARG1 FZD9 CDHR5 TNMD SERTAD4 CYP1A2 SMTNL1 PTX4
ITIH1 NETO2 DNAJA4
